NOC2L
Homo sapiens, CM4AI KOLF21J CRISPRi Gene Perturbation Atlas, Harmonizome

Up-regulated genes (311):
ABCG5, ABI3BP, ABTB1, ACCSL, ACMSD, ACTR3B, ADRA2A, ADTRP, AK3, AKIRIN1, AKT1S1, AMIGO1, ANKRD55, ANKRD65, ANXA4, AOAH, APLN, APOBEC4, ARHGAP36, ARMCX6, ATOH7, AVEN, AWAT1, AZGP1, BBX,
BHLHE40, C10orf90, C1orf146, C1orf162, C1QTNF2, C1QTNF7, C2orf66, C4orf17, CA5B, CABCOCO1, CALR3, CARD6, CARNS1, CATIP, CCDC74B, CCDC87, CCR3, CD86, CD96, CDCA4, CDH17, CDK20, CEP295NL, CFAP54, CFHR1,
CHRNA7, CIMIP2C, CLEC19A, CLSPN, CMTM2, CNTNAP4, COA4, COL8A2, COPS8, CORO6, CPEB2, CPHXL, CPLX4, CPT1C, CRB1, CRYGA, CRYGC, CS, CTAGE9, CYP2A6, CYSRT1, DAND5, DAO, DDX20, DDX4,
DEFB134, DES, DLG3, DLX2, DNTTIP2, DOK5, DTYMK, E2F6, EFNB1, EIF1, EIF2S3B, EIF4E1B, ENTHD1, EPO, EPOP, ERVFRD-1, F2RL2, FAH, FAM151A, FAM167A, FAM186A, FGFR3, FOXL2, FRMD5, FXYD7,
GAL3ST2, GALNT9, GALR3, GJD2, GLUD2, GMNC, GOLGA6C, GOLGA8T, GPBAR1, GPR149, GPX2, GPX7, GREM2, GREP1, GRIN3A, GRM7, GTF2A1, H3C3, HCN2, HEPHL1, HLA-DMB, HMMR, HORMAD1, ID3, IDI2,
IL18R1, IL1A, INSYN2B, ISM1, JPH4, KCNA2, KCNA5, KCNJ2, KCNMB1, KDM1B, KHDRBS3, KIRREL3, KLHL34, KLHL35, KRT222, LCN2, LDHC, LDHD, LENEP, LGALS14, LHX1, LMBRD1, LRRC1, LRRC26, LTB4R2,
LURAP1, MAB21L1, MANEA, MAPK8IP2, MED10, MEF2A, MGAT4D, MID2, MINAR2, MIP, MMP23B, MPL, MRGPRX2, MSH5, MTF1, MTURN, MUC12, MUC5B, MUSTN1, MYH6, NBPF8, NDRG1, NFILZ, NME9, NMRK1,
NOXO1, NPM2, NPR3, NPSR1, NR1I3, NR2F2, NRN1, NUDT18, NXF1, OCSTAMP, OOSP1, OR10A2, OR2A14, OR2D2, OSTN, OVOL3, P2RY13, PARP10, PCDHA13, PCDHB6, PCDHGA4, PCDHGB1, PDK3, PDZRN4, PFKFB1,
PGAM2, PGBDF, PGR, PIBF1, PIGN, PIK3C2G, PLAC9, PLCH2, PLEKHG3, PLET1, PPP1R1C, PPP1R3G, PRELID3A, PROB1, PRSS54, PRTN3, PSD2, PSORS1C1, PTH, QNG1, RAB23, RABL6, RAD9B, RASGRP3, RBM20,
RBPMS, RHCG, RHOJ, RITA1, ROBO2, RPA4, S100A14, SAMD15, SCGB1A1, SCNN1D, SERPINA11, SERPINA5, SERPINB4, SFRP4, SFTPB, SGPP2, SH3GLB1, SHOX, SIRPB1, SIX1, SLBP, SLC22A9, SLC23A1, SLC52A1, SLC6A20,
SLC6A4, SLFN12L, SLX1A, SMIM47, SNAP91, SNX15, SOAT2, SOX30, SP140L, SPAAR, SPATA31A6, SPEF2, SPINK9, SPN, SREBF2, SRSF10, STYK1, SYCP2, SYT1, TANC2, TARM1, TAS2R19, TBC1D31, TBX3, TEX12,
TEX48, THSD7B, THY1, TIMM21, TIPE2, TLCD2, TMEM132D, TMEM151A, TMEM176A, TMEM190, TMEM213, TMEM236, TMEM39B, TMPRSS12, TOP3B, TP53INP2, TRH, TRIM23, TRPC7, TSPAN16, UCP2, UPB1, UPK3B, UTS2B, VMAC,
VTCN1, WAS, WDR93, WT1, YOD1, ZBTB26, ZBTB6, ZMYND10, ZNF441, ZNF575, ZNF668
